Set: CPC010 A375 6H-BRD-K92317137-10.0
Species: Homo sapiens
Database: Enrichr library LINCS L1000 Chem Pert
Set type: genes differentially expressed after treatment with a drug or compound
Resource: https://clue.io/

Up-regulated or higher (86):
- BAIAP2 (BAR/IMD domain containing adaptor protein 2)
- HSP90B1 (heat shock protein 90 beta family member 1)
- ARHGAP35 (Rho GTPase activating protein 35)
- TAF4 (TATA-box binding protein associated factor 4)
- AFF1 (ALF transcription elongation factor 1)
- ALDH3A1 (aldehyde dehydrogenase 3 family member A1)
- OR10H2 (olfactory receptor family 10 subfamily H member 2)
- GPR107 (G protein-coupled receptor 107)
- EDEM3 (ER degradation enhancing alpha-mannosidase like protein 3)
- CD93 (CD93 molecule)
- KCNF1 (potassium voltage-gated channel modifier subfamily F member 1)
- EPB41L3 (erythrocyte membrane protein band 4.1 like 3)
- GOLGA1 (golgin A1)
- NABP1 (nucleic acid binding protein 1)
- PTK2B (protein tyrosine kinase 2 beta)
- NOTCH1 (notch receptor 1)
- ETV2 (ETS variant transcription factor 2)
- ARHGAP33 (Rho GTPase activating protein 33)
- HOXA1 (homeobox A1)
- ARID1A (AT-rich interaction domain 1A)
- NOSIP (nitric oxide synthase interacting protein)
- COPZ2 (coat protein complex I subunit zeta 2)
- GLP2R (glucagon like peptide 2 receptor)
- ATP11A (ATPase phospholipid transporting 11A)
- EPOR (erythropoietin receptor)
- CD44 (CD44 molecule (IN blood group))
- MSX1 (msh homeobox 1)
- CENPI (centromere protein I)
- EN1 (engrailed homeobox 1)
- EPS8L1 (EPS8 signaling adaptor L1)
- UBE2C (ubiquitin conjugating enzyme E2 C)
- RGS9 (regulator of G protein signaling 9)
- ADH5 (alcohol dehydrogenase 5 (class III), chi polypeptide)
- FAIM (Fas apoptotic inhibitory molecule)
- PLS1 (plastin 1)
- FBLN1 (fibulin 1)
- PLCB3 (phospholipase C beta 3)
- PRKAG2 (protein kinase AMP-activated non-catalytic subunit gamma 2)
- C2orf42 (chromosome 2 open reading frame 42)
- EZH2 (enhancer of zeste 2 polycomb repressive complex 2 subunit)
- ARL2BP (ARF like GTPase 2 binding protein)
- HNRNPAB (heterogeneous nuclear ribonucleoprotein A/B)
- AKR7A2 (aldo-keto reductase family 7 member A2)
- CLEC16A (C-type lectin domain containing 16A)
- BAP1 (BRCA1 associated deubiquitinase 1)
- CCR9 (C-C motif chemokine receptor 9)
- ITGA2B (integrin subunit alpha 2b)
- ZC3H7B (zinc finger CCCH-type containing 7B)
- ATP2B3 (ATPase plasma membrane Ca2+ transporting 3)
- NPM1 (nucleophosmin 1)
- HNF4G (hepatocyte nuclear factor 4 gamma)
- DICER1 (dicer 1, ribonuclease III)
- C6orf62 (chromosome 6 open reading frame 62)
- NRG1 (neuregulin 1)
- ADAMTS8 (ADAM metallopeptidase with thrombospondin type 1 motif 8)
- AURKA (aurora kinase A)
- C3AR1 (complement C3a receptor 1)
- GRN (granulin precursor)
- UTP14A (UTP14A small subunit processome component)
- AURKB (aurora kinase B)
- REEP5 (receptor accessory protein 5)
- CMC2 (C-X9-C motif containing 2)
- LOXL3 (lysyl oxidase like 3)
- LHX1 (LIM homeobox 1)
- GPR22 (G protein-coupled receptor 22)
- ZNF586 (zinc finger protein 586)
- CCND1 (cyclin D1)
- C5 (complement C5)
- MPIG6B (megakaryocyte and platelet inhibitory receptor G6b)
- PKP3 (plakophilin 3)
- GHR (growth hormone receptor)
- CDKN1B (cyclin dependent kinase inhibitor 1B)
- GOLGB1 (golgin B1)
- HEMK1 (HemK methyltransferase 1, mitochondrial release factors N(5)-glutamine)
- HADHA (hydroxyacyl-CoA dehydrogenase trifunctional multienzyme complex subunit alpha)
- ERG (ETS transcription factor ERG)
- C1QA (complement C1q A chain)
- BCLAF1 (BCL2 associated transcription factor 1)
- CGREF1 (cell growth regulator with EF-hand domain 1)
- BBX (BBX high mobility group box domain containing)
- STAT1 (signal transducer and activator of transcription 1)
- AKR1B1 (aldo-keto reductase family 1 member B)
- LAP3 (leucine aminopeptidase 3)
- HOMER2 (homer scaffold protein 2)
- CCDC144A (coiled-coil domain containing 144A)
- APOE (apolipoprotein E)

Down-regulated or lower (70):
- SLF2 (SMC5/6 complex localization factor 2)
- FERMT2 (FERM domain containing kindlin 2)
- EHBP1 (EH domain binding protein 1)
- SESN1 (sestrin 1)
- SCARB1 (scavenger receptor class B member 1)
- GNPDA1 (glucosamine-6-phosphate deaminase 1)
- POP4 (POP4 ribonuclease P/MRP subunit)
- AASDHPPT (aminoadipate-semialdehyde dehydrogenase-phosphopantetheinyl transferase)
- RUVBL1 (RuvB like AAA ATPase 1)
- HS3ST1 (heparan sulfate-glucosamine 3-sulfotransferase 1)
- FOXK2 (forkhead box K2)
- CDK13 (cyclin dependent kinase 13)
- ARL1 (ARF like GTPase 1)
- DYNLT3 (dynein light chain Tctex-type 3)
- BCL6 (BCL6 transcription repressor)
- FBXO11 (F-box protein 11)
- JADE2 (jade family PHD finger 2)
- ELAVL1 (ELAV like RNA binding protein 1)
- FFAR2 (free fatty acid receptor 2)
- LPGAT1 (lysophosphatidylglycerol acyltransferase 1)
- PLPP3 (phospholipid phosphatase 3)
- GP1BA (glycoprotein Ib platelet subunit alpha)
- ACKR2 (atypical chemokine receptor 2)
- BLVRA (biliverdin reductase A)
- CTTN (cortactin)
- NR1H2 (nuclear receptor subfamily 1 group H member 2)
- HROB (homologous recombination factor with OB-fold)
- SMARCA4 (SWI/SNF related BAF chromatin remodeling complex subunit ATPase 4)
- FOLH1 (folate hydrolase 1)
- ABCE1 (ATP binding cassette subfamily E member 1)
- EMX1 (empty spiracles homeobox 1)
- EGFR (epidermal growth factor receptor)
- LSR (lipolysis stimulated lipoprotein receptor)
- PTK2 (protein tyrosine kinase 2)
- CDK9 (cyclin dependent kinase 9)
- TEF (TEF transcription factor, PAR bZIP family member)
- TASOR (transcription activation suppressor)
- CASP3 (caspase 3)
- DAG1 (dystroglycan 1)
- FBLN1 (fibulin 1)
- HGF (hepatocyte growth factor)
- KLHL22 (kelch like family member 22)
- EYA2 (EYA transcriptional coactivator and phosphatase 2)
- ZSCAN2 (zinc finger and SCAN domain containing 2)
- KIF14 (kinesin family member 14)
- RPN1 (ribophorin I)
- CDC6 (cell division cycle 6)
- CD177 (CD177 molecule)
- IL6 (interleukin 6)
- CSTF1 (cleavage stimulation factor subunit 1)
- ASAP3 (ArfGAP with SH3 domain, ankyrin repeat and PH domain 3)
- CCDC30 (coiled-coil domain containing 30)
- GUSBP11 (GUSB pseudogene 11)
- OXA1L (OXA1L mitochondrial inner membrane insertase)
- SCP2 (sterol carrier protein 2)
- ADGRE5 (adhesion G protein-coupled receptor E5)
- CPNE6 (copine 6)
- COPB2 (coat protein complex I subunit beta 2)
- ASF1B (anti-silencing function 1B histone chaperone)
- CTNNA1 (catenin alpha 1)
- BTD (biotinidase)
- KLHL23 (kelch like family member 23)
- OXCT1 (3-oxoacid CoA-transferase 1)
- FGF4 (fibroblast growth factor 4)
- TLE1 (TLE family member 1, transcriptional corepressor)
- DCAF8 (DDB1 and CUL4 associated factor 8)
- DAXX (death domain associated protein)
- CALM1 (calmodulin 1)
- COPZ1 (coat protein complex I subunit zeta 1)
- RXYLT1 (ribitol xylosyltransferase 1)
